Organism: Homo sapiens
Source: Harmonizome dataset NIBR DRUG-seq U2OS MoA Box Gene Expression Profiles
Set type: drug perturbation
Association: gene-drug perturbation associations by differential expression of gene following drug perturbation
Measurement: gene expression by RNA-seq

Increased expression (22):
- THOC6 (THO complex subunit 6)
- DTYMK (deoxythymidylate kinase)
- TUBB (tubulin beta class I)
- RPL36 (ribosomal protein L36)
- COX8A (cytochrome c oxidase subunit 8A)
- CSNK2B (casein kinase 2 beta)
- NDUFA11 (NADH:ubiquinone oxidoreductase subunit A11)
- RPL37A (ribosomal protein L37a)
- HSPB1 (heat shock protein family B (small) member 1)
- FAU (FAU ubiquitin like and ribosomal protein S30 fusion)
- RPL41 (ribosomal protein L41)
- RPL38 (ribosomal protein L38)
- RPL18A (ribosomal protein L18a)
- KCNB2 (potassium voltage-gated channel subfamily B member 2)
- RPL13A (ribosomal protein L13a)
- RPL7A (ribosomal protein L7a)
- SNRPB (small nuclear ribonucleoprotein polypeptides B and B1)
- RPL18 (ribosomal protein L18)
- ARHGEF39 (Rho guanine nucleotide exchange factor 39)
- APRT (adenine phosphoribosyltransferase)
- VPS28 (VPS28 subunit of ESCRT-I)
- PEF1 (penta-EF-hand domain containing 1)

Decreased expression (6):
RPS10-NUDT3 MCM3 ELOC HEXIM1 SEC23B CIAPIN1

Gene set: BA-84-TD72_0.01uM
Dose=0.01uM, Azd-8055, mTOR Complex 2 (mTORC2) Inhibitors;catalytic mTOR inhibitor;mTOR Complex 1 (mTORC1) Inhibitors targeting MTOR (Novartis, 25262965)
Link: https://pubchem.ncbi.nlm.nih.gov/compound/25262965
